Organism: Mus musculus
Source: Enrichr library RNAseq Automatic GEO Signatures Mouse
Set type: genes differentially expressed between conditions of a GEO RNA-seq study

Up-regulated or higher (250):
1810009A15Rik Acap1 Acss2 Acvrl1 Adam8 AI607873 Aif1 Aimp2 Akr1c13 Aldh18a1 Aldh9a1 Alg8 Amdhd2 Angptl2 Anln Arhgap4 Arhgef39 Asns Aspm Rad54l Aurka Bcap29 Birc5 Bub1 C1qb
C3ar1 Ca5b Cad Cadm1 Card11 Ccdc134 Ccdc51 Ccdc88b Ccl2 Ccl7 Ccnb1 Ccnf Ccr2 Ccr5 Ccsap Cd48 Cd68 Cd72 Cdc20 Cdc25b Cdc25c Cdca2 Cdca7 Cdca8 Cdk5rap3
Cenpa Cenpt Cgas Chaf1a Chst3 Cip2a Ckb Clec12a Clec2i Cluh Cmpk2 Cnnm4 Cntln Cox10 Cse1l Csf2ra Cspg4 Cx3cr1 Cxcr3 Daxx Depdc1b Dhcr24 Diaph3 Dkc1 Dok2
Dusp19 Ect2 Emilin1 Ercc6l Ercc6l2 Esyt1 Evi2b Fancd2 Fanci Fasn Fastk Fbl-ps2 Fcgr1 Fcho1 Fgd2 Fignl1 Fkrp Folr2 Foxm1 Frmd4b Gamt Gapt Gemin4 Gen1 Ghdc
Gm10259 Gm11545 Gm13237 Gm17383 Gm5431 Gnpat Gpr183 Gstcd H2-T24 Hirip3 Hmgcr Hmmr Htra2 Idi1 Ifi27l2a Ifrd2 Ift140 Igf2r Il7r Iqgap3 Irf7 Isg15 Kbtbd8 Kcnn4 Kif14
Kif15 Kif18b Kif20a Kif22 Kif23 Kif2c Knl1 Kntc1 Kpna2-ps Kpna2rt Ldlr Lilrb4b Lmnb1 Lpl Lrrc14 Ly6a Ly9 Map4k1 Mars1 Matn3 Mbd3 Mcm10 Mettl1 Mettl4 Miga1
Mlh1 Atr Mpeg1 Mphosph9 Mrpl24 Mrps10 Ms4a6c Mthfd1l Mx1 Mybl2 Myo1g Naaa Ndc1 Nek2 Noc2l Noc4l Nup205 Oas1a Oas1g Oas2 Oasl1 Oasl2 Parpbp Pdia6 Pdxk
Pigg Pik3ap1 Pira2-ps1 Pirb Plac8 Plcb2 Plk1 Plk4 Pold1 Pparg Prc1 Prmt7 Prr11 Psat1 Qsox2 Rad9a Rbm19 Ripk3 Rps27a-ps2 Rrm2 Rrp12 Rsad2 Rtel1 Rtn1 Rtp4
Rufy1 Sack1f Samd9l Scd2 Sdad1 Sdf2l1 Sema4d Sema6b Sgo1 Sh2d3c Shmt2 Skic3 Slc16a1 Slc27a1 Slc28a2 Slc39a6 Slc7a5 Spag5 Speg Spice1 Sqle Srm Stab1 Tacc3 Tle1
Tmem92 Tmem97 Tnfrsf13b Top1mt Trex1 Trim30d Trmt2a Ttk Tubb4b Ube2c Uhrf1 Usp18 Utp14b Vac14 Vamp4 Vars1 Wdr82 Xaf1 Zbed4 Zfp268 Zfp36l1 Zfp639 Zfp991 Zfp992 Zwilch

Down-regulated or lower (250):
Nek10, Sell, Gm5526, F10, Hecw2, Slc7a11, Maml2, Col14a1, Cdkl4, Mmp9, Mmp8, Zfpm2, Mmp27, Gprc5c, Adgrg1, Cracdl, Cd6, Lrrc9, Foxj2, Mmp13, Dnai1, Myoz1, Cdh5, Pla2g7, Fam167a,
Slc6a12, Neo1, Nectin4, Pkd1l2, Ildr1, Bmf, H2bc21, Adss1, Nabp1, Serpinb2, Enc1, Ptger2, Tmem132a, Ccr1l1, Lipc, Haao, Fcgrt, Mmp12, Ppm1l, Gnat3, Gm21680, Calml4, Adgrl1, Lysmd1, Mfge8,
Rcbtb2, Osgin1, Myom1, Thbd, Cgnl1, Dpys, Clec4a1, Ptgs1, Lrrc63, Ggt5, Lrrc27, Gpc1, Ccdc80, Rarg, Calcoco1, Tmod1, Scn1b, Pik3ip1, Hpn, Tspan8, Ttc39b, Marveld1, Ndnf, Tmem140, Tnnt2,
Selp, Mxd4, Ccr3, Gab1, Thap6, C3, P2rx4, Sox5, M1ap, Fcgr4, F5, Clmp, Rnf43, Prn, Large1, Myh10, Cxcl1, Ugt1a6a, Cul7, Dner, Gm10642, Slc35g3, Lck, Cd300c, Ppbp,
P4ha2, Htra3, Asgr2, Ms4a12, Wfdc18, Scn11a, P3h3, Tbc1d30, Kif3a, E230025N22Rik, Slc39a4, Ighv8-10, Hmcn2, Cxcr5, Dhx34, Pdgfc, Gm2423, Chd5, Dtx4, Cacna1d, Cd5, Piwil2, Pdgfrb, Tesmin, Tkfc,
Prkar1b, Mmp10, Ropn1l, Nfkbil1, Ttc21a, Fcrla, Csf2rb, Entpd4, Btbd19, A1cf, Gpr19, Stum, Agmo, Abca13, Tnfrsf23, Tnfsfm13, Ak8, Gm1972, Mpp2, Fam178b, Adgb, Slc60a2b, Kbtbd7, Chpf, Galm,
Eno3, Clec4a3, Spef1l, Ms4a14, Sel1l3, Fbxw10, Ier3, Fcgr2b, Txlnb, Abca9, Endou, RP23-354L18.8, RP24-560O24.2, Piezo2, Fut2b, Plscr4, Spata31e3, Plxna4, Ugt1a6b, Rnasel, Abca6, Pcbp4, Kif5c, Lvrn, Tmem121b,
Tmco6, Aoah, Ang2, Prune2, Mettl27, Tgif1, Pik3r3, Zmynd15, Slc39a13, Ltbp2, Serpinb1b, H3c14, Matn1, Prss56, Ppp1r10, Rab37, Ltbp3, Arsg, Serpina3c, Nudt16, Col15a1, Tekt5, Sgsh, Mgat3, Lpp,
Cxcl3, Fam20a, Rnf144b, Col18a1, Tmem221, Tdrd9, GM10800, Gucy2g, Klk1b1, Man2a2, Ankrd33b, Stn1, Gm5537, DUSP13, Mtus1, Ip6k3, Ypel2, Casq1, Rpl30-ps5, Creb3l1, Spef1, Col16a1, Fcrlb, Nwd1, Dclk2,
Shc4, Arnt2, Itpr2, F11r, Arrdc3, Slc2a3, Tnfrsf8, Vmn2r96, Atp6v0d2, Adgre5, Ust, Creld1, Plb1, Klhl24, Eef2k, Ctsk, C5ar2, Wfdc17, Gm8459, Ift122, Pdcd4, Gm904, Ikzf2, Fbxl20, Dynlt1-ps1

Gene list: Restrained Actively Enforced Termination GSE66955 1
Study: GSE66955
